Gene list: CRCGN015_HEPG2_48H:L05
Species: Homo sapiens
Database: Harmonizome dataset Carcinogenome Chemical Perturbation Carcinogenicity Signatures
Description: n-phenyl-p-phenylenediamine.hcl 32.93 um perturbation at 48 h in HEPG2 (Carcinogenome)
Set type: small molecule perturbation
Association: gene-small molecule perturbation associations by differential expression of gene following small molecule perturbation
Measurement: gene expression by L1000 assay

Increased expression (62):
CDPF1, UBE2A, BDH1, CRTAP, RNF113A, C1GALT1C1, GATA2, SLC37A4, NECAB3, GOLT1A, GLRX, HAX1, EMC7, SCAND1, FAH, CD8A, SAR1B, ABHD4, GNAI1, COA3, RNF5, ATP6V0E1, MMP24-AS1-EDEM2, ALDH2, CRYL1,
UROS, IGBP1, SLC9B2, CSK, NANOS3, SLC1A4, ATP6V1E1, LAGE3, GABARAP, GSTO1, NDUFB3, MICB, NDUFA1, SPCS1, GMPR2, NCOA4, RALB, RPS27L, GLB1, H2BC21, VAMP8, CYP1A1, STAMBP, SQOR, IFNG,
GEMIN6, FOSB, AARS1, NDUFS8, PEX11B, RBKS, COX7B, BLVRA, RNF167, SLC35D2, NPC2, GPD1L

Decreased expression (71):
TLE1, EIF5, CXADR, PECR, MT1X, AKR7A2, CENPE, CA9, KDM3A, AKR7A3, THOC1, MARK3, SLC66A2, ARHGEF40, CNTNAP1, RNPS1, SOX11, SRSF4, SOSTDC1, PTBP2, ZNF816, ODF1, TUBA3E, MEX3D, CSNK1G2,
RFX2, ALLC, PKP2, SYNGR4, LOC102724594, DDX10, FSCN3, FJX1, GMEB2, NCAPD2, DAZAP1, AGAP4, CAPN15, HNRNPA2B1, ACTL7A, EZH2, SGCE, AP3D1, USPL1, PPFIA4, TNNI1, SAMD4B, MYL11, ACSBG2, BNIP3L,
AK8, CDH18, MTF2, ACTL7B, PWWP3A, CDK11A, SOS2, SMNDC1, ZNF551, TNFRSF11A, MYL9, TMEM158, CELF2, BANP, CACTIN, ZMIZ1, DAGLA, PPP2R5E, ACKR2, TEDC2, HBG1
